ampicillin-1530
Homo sapiens, Harmonizome dataset CMAP Signatures of Differentially Expressed Genes for Small Molecules

Set type: small molecule perturbation
Association: gene-small molecule associations by differential expression of gene following small molecule perturbation
Measurement: gene expression by microarray

Increased expression (99):
ARHGEF28 GIT2 SYNJ2 NCALD HCFC1R1 DOCK5 TUBA3C SMARCA2 WNK1 PDK1 RNF126P1 APOC1 ZNF639 EIF4G2 XRCC6 TUBA4B TAOK1 IFIT5 MLXIP FSCN1 MED18 PCSK6 VAC14 ATN1 HYAL1
APC DNAJB12 TRPM8 PTPRF PMS2P2 SIK2 H1-5 PRELP SLC44A1 PTK6 LOC644450 PRLR MARK4 PDK3 ARTN MST1 KANSL1L TP53I11 ABHD6 TRABD TMEM45A JUN GPR143 MTA1 GPR27
CFAP410 TPR DYRK3 PTPN2 HOXC8 SPART APBB2 ZNF365 SLC25A23 FGF13 EIF4G3 RNF122 IL22 PPP3R1 ZSCAN2 TOR4A AKAP7 EIF1AY CDKN1C CEP152 SIRT5 RTN2 CIDEB EDRF1 ABCA1
ATAT1 NLGN1 LPXN CASP9 SRPRA POMT2 FLOT1 MAPK13 DTX2 ABCA7 NNAT DDX51 COL19A1 USP48 NUDT18 PGLYRP1 SFRP4 CDKAL1 DNAJB5 ZCCHC24 ANP32A-IT1 VEZT MARK2 LRRFIP1

Decreased expression (97):
ACADS, ARHGAP10, ARL15, ASB9, B3GALT4, B3GNT3, BAX, BCL2L2, CATSPERZ, CDKN2D, CENPC, CEP97, CGA, CGREF1, CHKB, CIC, CLCN6, CNR2, CORO7, CTSF, DAPP1, DDX6, DLST, DNAJA4, FBXO31,
FMOD, GABBR1, GABRB2, GIT1, GMPR, GRK3, GRTP1, H4C4, IKZF5, ITGA3, JUNB, KAT2A, KLHL25, KRT13, LGALS4, LMNB1, LONRF3, LY6D, MAGEF1, MCOLN3, MMP2, MRPL52, MT1E, MYL5, MYLIP,
NOCT, NPFFR1, NPTX1, NT5DC3, ODF2, PLEKHG6, POLH, PRELID3A, PRRG2, RASAL1, RFTN1, RGS19, RIN2, RNF121, ROM1, RPL13P5, RTL10, SCN1B, SLC35F5, SLC3A1, SLIT2, SMARCD3, SMCO4, SNAPC2, SUN2,
TBX19, TFF2, TICAM1, TLR5, TMC5, TMCC2, TMEM121, TNFRSF11A, UBE2L6, UBTD1, UNC93B1, UPP1, VEGFB, VPS9D1, WDR91, WNT10B, YIF1B, ZNF394, ZNF484, ZNF516, ZNF580, ZNF747
